Organism: Homo sapiens
Source: Harmonizome dataset CMAP Signatures of Differentially Expressed Genes for Small Molecules
Set type: small molecule perturbation
Association: gene-small molecule associations by differential expression of gene following small molecule perturbation
Measurement: gene expression by microarray

Increased expression (100):
ALDH4A1, AMFR, ANKRA2, ARFRP1, ATN1, ATPAF2, CA11, CABIN1, CAPN9, CCHCR1, CCNG2, COL9A2, CTIF, CTNNB1, DHRS3, EFHD1, EFNA5, EFR3B, EIF5A, FAM174B, FLJ21369, FLJ22184, FZD2, GPER1, GSTM1,
HCAR3, HIVEP2, HNMT, HNRNPL, ID1, IGFBP3, IKBKE, IL1R1, KCNK12, KIAA0513, LDLRAD4, LEPR, LINC00339, LPIN1, LUZP1, LYN, LZTR1, MAGOH2P, MED16, MIA3, MT1F, MTA2, MTOR, MYCL, NF2,
NIPAL2, PAOX, PDE4DIP, PITPNM1, PPFIBP2, PPP2R5B, PRKCA, PRKG2, PRX, PTCH1, PYY, RAD51B, RIN3, RNF208, RNF43, RPL10, RPRM, S100A8, SDF4, SENP5, SERPINB9, SFT2D2, SIX2, SLAMF8, SMTN,
SRSF6, SSX1, STK11, STON1, STXBP6, SYNGR1, TAB1, TARP, TDRKH, TGFB1, TNK1, TPI1, TRAFD1, TRAPPC9, TRIB2, TRIM21, TSPYL2, USB1, WAS, WIPF1, ZBTB40, ZNF446, ZNF532, ZNF639, ZNF862

Decreased expression (99):
- AMMECR1 (AMMECR nuclear protein 1)
- ANKRD11 (ankyrin repeat domain 11)
- ANKRD36B (ankyrin repeat domain 36B)
- ASRGL1 (asparaginase and isoaspartyl peptidase 1)
- BARD1 (BRCA1 associated RING domain 1)
- BRPF1 (bromodomain and PHD finger containing 1)
- C1orf56 (chromosome 1 open reading frame 56)
- CCDC15 (coiled-coil domain containing 15)
- CERT1 (ceramide transporter 1)
- CISH (cytokine inducible SH2 containing protein)
- CMTM6 (CKLF like MARVEL transmembrane domain containing 6)
- COA7 (cytochrome c oxidase assembly factor 7)
- CPTP (ceramide-1-phosphate transfer protein)
- CRBN (cereblon)
- CXCL12 (C-X-C motif chemokine ligand 12)
- DCAF16 (DDB1 and CUL4 associated factor 16)
- EGR3 (early growth response 3)
- EPHA4 (EPH receptor A4)
- ESF1 (ESF1 nucleolar pre-rRNA processing protein)
- FBXW12 (F-box and WD repeat domain containing 12)
- FBXW7 (F-box and WD repeat domain containing 7)
- FICD (FIC domain protein adenylyltransferase)
- FNDC3B (fibronectin type III domain containing 3B)
- FOXC1 (forkhead box C1)
- FOXO3 (forkhead box O3)
- GALNT6 (polypeptide N-acetylgalactosaminyltransferase 6)
- GATC (glutamyl-tRNA amidotransferase subunit C)
- GINS4 (GINS complex subunit 4)
- GTF2H3 (general transcription factor IIH subunit 3)
- GTF3C4 (general transcription factor IIIC subunit 4)
- GUSBP3 (GUSB pseudogene 3)
- H4C3 (H4 clustered histone 3)
- HAUS2 (HAUS augmin like complex subunit 2)
- HELLS (helicase, lymphoid specific)
- HMBOX1 (homeobox containing 1)
- HOOK1 (hook microtubule tethering protein 1)
- IER3 (immediate early response 3)
- ING3 (inhibitor of growth family member 3)
- KLF7 (KLF transcription factor 7)
- KLHL27 (kelch like family member 27)
- KMT5B (lysine methyltransferase 5B)
- KRI1 (KRI1 homolog)
- L2HGDH (L-2-hydroxyglutarate dehydrogenase)
- MCM3AP-AS1 (MCM3AP antisense RNA 1)
- MED1 (mediator complex subunit 1)
- MEIS3P1 (Meis homeobox 3 pseudogene 1)
- METTL8 (methyltransferase 8, tRNA N3-cytidine)
- MFHAS1 (multifunctional ROCO family signaling regulator 1)
- MIS18BP1 (MIS18 binding protein 1)
- MYC (MYC proto-oncogene, bHLH transcription factor)
- MYLIP (myosin regulatory light chain interacting protein)
- NAA15 (N-alpha-acetyltransferase 15, NatA auxiliary subunit)
- NR1D2 (nuclear receptor subfamily 1 group D member 2)
- NUBPL (NUBP iron-sulfur cluster assembly factor, mitochondrial)
- OXR1 (oxidation resistance 1)
- PCYOX1 (prenylcysteine oxidase 1)
- PDPK1 (3-phosphoinositide dependent protein kinase 1)
- PEX26 (peroxisomal biogenesis factor 26)
- PHACTR2 (phosphatase and actin regulator 2)
- PLEKHA1 (pleckstrin homology domain containing A1)
- POGLUT1 (protein O-glucosyltransferase 1)
- POLR1B (RNA polymerase I subunit B)
- PTCD2 (pentatricopeptide repeat domain 2)
- PTER (phosphotriesterase related)
- RASGRP1 (RAS guanyl releasing protein 1)
- SETD6 (SET domain containing 6, protein lysine methyltransferase)
- SGK1 (serum/glucocorticoid regulated kinase 1)
- SLC16A6 (solute carrier family 16 member 6)
- SLC16A7 (solute carrier family 16 member 7)
- SLC35E1 (solute carrier family 35 member E1)
- SLC38A1 (solute carrier family 38 member 1)
- SMAD5 (SMAD family member 5)
- SMG1 (SMG1 nonsense mediated mRNA decay associated PI3K related kinase)
- SNORA21 (small nucleolar RNA, H/ACA box 21)
- SPIN1 (spindlin 1)
- SUZ12P1 (SUZ12 pseudogene 1)
- SYNJ2BP (synaptojanin 2 binding protein)
- TENT5A (terminal nucleotidyltransferase 5A)
- TM7SF3 (transmembrane 7 superfamily member 3)
- TMEM260 (transmembrane protein 260)
- TSKU (tsukushi, small leucine rich proteoglycan)
- TTPAL (alpha tocopherol transfer protein like)
- UGCG (UDP-glucose ceramide glucosyltransferase)
- UNKL (unk like zinc finger)
- USP13 (ubiquitin specific peptidase 13)
- XRCC2 (X-ray repair cross complementing 2)
- ZBTB38 (zinc finger and BTB domain containing 38)
- ZNF12 (zinc finger protein 12)
- ZNF124 (zinc finger protein 124)
- ZNF148 (zinc finger protein 148)
- ZNF160 (zinc finger protein 160)
- ZNF281 (zinc finger protein 281)
- ZNF331 (zinc finger protein 331)
- ZNF430 (zinc finger protein 430)
- ZNF611 (zinc finger protein 611)
- ZNF652 (zinc finger protein 652)
- ZNF654 (zinc finger protein 654)
- ZNF721 (zinc finger protein 721)
- ZNF91 (zinc finger protein 91)

Gene set: fulvestrant-985
